Set: IRAK1 knockdown 96h MCF7
Species: Homo sapiens
Database: Enrichr library L1000 Kinase and GPCR Perturbations
Set type: genes differentially expressed after knockdown, knockout, mutation or overexpression of the named gene
Resource: https://clue.io/

Up-regulated or higher (300):
ACRV1, AP1AR, OR2H1, HTR7, CYLC2, H2AP, UGP2, TBX1, PCYT1B, GPX5, PAPOLB, H2BC15, EDDM3A, NR6A1, INHA, NR2E3, DOHH, ADRA1A, GTPBP1, LATS1, KIF25-AS1, SHANK2, RREB1, PMFBP1, HFE,
ZC2HC1C, FNDC8, ZNF780B, KDM8, PRM2, TRPC5, EDDM3B, LMAN2, ANP32CP, GRSF1, SMIM2, MEAK7, ZNF343, NR5A1, MAP2K7, CASP10, S1PR2, NDUFAF5, PPIA, ZNF44, SPG21, GSN-AS1, BAZ2A, RPL13A, RCVRN,
MIA2, GK2, RIC8B, AVPR1A, SLC19A4P, DRD3, ZNF362, TAPBP, FRAT1, CEP250, SLC6A4, FAM186A, ERICH1, CSNK1G1, GABRR1, MR1, GPR50, HNRNPA2B1, HOXA3, ZNF224, SPO11, REL, SMAD6, DLGAP2, AKAP8L,
NFKBIB, TNP1, PRX, LOC100130331, CFTR, AGAP2, SPATA1, BTF3P11, TTPAL, CTCF, H3C1, CDX4, EML2, DHX38, PHF7, DLC1, ANKS1B, ZXDB, IZUMO4, LPCAT3, TRPC3, AKAP5, MYH13, THPO, SAFB,
ADAM3A, LOC100130354, FOXD2, HTR1D, TNP2, MRPS18C, GRIP1, IL1RAPL1, GPR39, DOCK5, WIZ, PGK2, IMPG1, CYP2B6, HTR5A, MUSK, AMELY, KLK15, WFDC8, CAPN11, NPC1L1, GAS8-AS1, CDC14A, RPS14, DEFB126,
RPGRIP1, IVD, PDE12, ABO, LSM14A, PCDHA2, TTTY2, CELF1, MCF2, RBMXL2, SPATA31F2P, QPCTL, CDKL5, CCDC30, ZNF355P, CRISP1, ATXN2L, TSSK2, ANKMY1, ARSD, PLCH1, POU6F2, HCRTR2, OR10C1, IBA57,
OR7A10, PCSK7, TSBP1, HTR1A, CHRNB4, ARL15, GARNL3, GOLIM4, NECTIN1, PDZD7, FETUB, TACR1, TEX28, DNAI1, ADCY10, DKKL1, FLJ13224, ZNF440, KLHL35, BLTP1, LMX1B, IL2, NXPE3, H3-4, SCN7A,
SOCS1, OR7E156P, SHCBP1L, DNAI2, EIF1B, ESRRA, RAB40B, ADAMTSL2, TAF4B, H2AC15, PAPOLG, DENND6B, GFRA2, TTC22, SARDH, SPATA31C2, YTHDC1, RAB40C, MYO7B, PPARA, DDX41, WNT6, ZNF80, BTG4, VEZT,
MTMR8, RASSF8, OGFR, ZKSCAN8, NR2F6, CYLC1, ATPAF2, SIGLEC8, BCL9, KISS1, HR44, SBNO1, OR2J2, SMCP, LOC100127886, BRAP, ERAP1, ANKRD40, ZNF8, BTG2, BAK1, DNAH2, OCM2, ONECUT1, MC2R,
ZBTB7A, NEK1, MBTD1, FSCN2, USP53, FLJ21369, PCSK6, LZTS1, UBQLN3, HES2, ZNF81, OPA3, ASMTL-AS1, ABCB9, PDE6A, FNDC11, PDE6C, JAK3, GBX1, ZNF749, DDO, EYA3, COLQ, ZNF549, LCOR,
HTR7P1, PMCHL1, CD160, AVIL, TMEM74B, NAG18, PRPS1L1, RHO, PCDHA6, XYLB, LPAL2, LALBA, ZNF335, PHF24, HOXA6, TEX13A, AGFG2, DCAKD, PRKN, GSG1, FOXP3, BTN2A2, SH3PXD2A, SCAND2P, ITGB1,
TAPBPL, TACR3, AKT2, TAS2R7, SMG7-AS1, TBC1D2B, TSKS, GPR135, LIMD1, QTGAL, CASS4, MAPK4, ACTL7B, FBXO24, SOX30, GEMIN8, HOXA2, RARS2, UNC93A, OXT, URB1, TUBA1B, DYNC2I1, TBC1D22A, SNX27

Down-regulated or lower (300):
ZIC4, AIRE, VIP, SLC22A2, THOC5, S100A13, KCNA10, SLC13A1, AHCYL1, RFX3, CMKLR1, ATAD3A, MTMR10, ASTE1, HBB, CCDC15, KCNK7, GALR1, CCDC9, SSX3, COX5B, RGS6, LDB3, TAS2R8, USP49,
RPL11, SLC22A13, KCNQ3, PDCL, XIST, PRDM9, NOX3, OR7C2, TCP10L3, SEZ6L, MBOAT7, NUP88, SPART, CCDC82, HTATSF1, ITGB1BP1, SAP30BP, OR51E2, CDH9, AOC2, TBL1Y, RPL5, EDA, HS3ST3B1, DNAJA4,
TNIP3, RPS7, CRHR1, ADCYAP1R1, LUZP4, TFAP4, TCL1B, ADGRF1, OR7E24, LOC100131825, HYDIN, RIMS2, TXNRD2, MYEF2, APC2, PAPPA2, BRD7P3, RGSL1, MAGI2, GPRIN2, ARMCX4, GOLGA6A, BRF1, JPH2, MLL4,
ABCC9, MED27, EPM2A, PTH, OR7E19P, LOC730227, IL36R, NOVA1, JMJD6, USP20, RPL3, SHC3, MADCAM1, MYOZ3, MMP16, NECAB2, HYAL4, TRPA1, MIS12, TRPM8, PLEKHA8P1, CLCF1, GRM1, SBF1, ACADL,
NPAP1, PRR34, ADAM5, LINC01565, CNTNAP3B, SUPT3H, MIIP, KIF25, EIF2B5, GABRA3, ALOX12B, TRADD, RHOC, NOVA2, ICE2, PREX2, CEACAM3, NCAPH2, HPS6, USP2, NDUFS1, AKIRIN2-AS1, IFNA4, TBX6, RPS16,
YWHAH-AS1, TRNAU1AP, BUD31, GK, RLN1, TFIP11, GGTLC2, ZNF208, WRNIP1, IGSF9B, PDIA2, NPAT, OR52A1, CLUL1, KLF8, DKFZP547G183, IL11, SMAD4, EIF3E, DCAF15, ZMYM1, SERPINB13, CRYBB2, LOC100130741, ASNSD1,
RPS3A, SLC16A8, PRDM13, HPCAL4, TCL6, IFNW1, SLC22A6, RPL24, ATXN8OS, SSX7, LOC100508797, SIRPB1, PDE11A, IDI2-AS1, LMAN1L, POU6F1, KCNQ4, ALG12, APOL5, ZNF613, TBXA2R, TIMM17B, TRAIP, OPRM1, KIF20B,
ADM2, VPS50, RPL28, ADAM20, PRKAA2, LMF2, IFNA21, NPBWR2, ITGA7, CCL11, SLC22A11, LOC729164, HECW1, KHK, PRDM1, PLPPR2, LOC100507009, DNAJA3, CNTN5, FLT1, SLC25A13, HRH4, DDX1, NYX, FAM224A,
POPDC2, CASP5, KXD1, WASHC5, GJA8, CHRNE, OR7A17, DUSP26, TRAPPC9, LRRC37BP1, FBXL5, TLR8, IFNA16, C6orf120, RUNX2, ERP29, TRIP11, SIM1, SLURP1, COQ8B, DCLK2, BTNL2, SLC5A12, IFNA10, GJD2,
INVS, ZKSCAN5, ABI2, SLC13A3, SRGAP2, GPR32, PDHX, SYNM, NUDT7, RNF185, BUB1, NFRKB, CDK5RAP2, CLEC4A, SCN2B, DMP1, PIK3C3, TOM1L2, TMEM238L, BRME1, RPL7, TRMO, RTEL1, DGCR8, GK3,
CYP20A1, NF1, DGCR6L, SCIN, HUNK, RPE65, ALOXE3, SORCS3, GNAT3, NPY2R, PIGO, SENP3, GALR3, PKLR, SNX16, OR7C1, RND2, OSGEPL1, CYP4A22, BEGAIN, CDK5RAP1, PHLDB1, TCF12, MYT1, LOC284244,
REG1CP, MAGEC3, CASQ1, AP4S1, PCDH11Y, KCNAB3, TM9SF3, FOXC2, SPTBN4, USH2A, RRH, MRE11, CASZ1, ACAA2, E2F4, ATAD5, ZNF778, MMP27, POLG, CYP7B1, SLC39A9, PCDHB1, FAM66D, WNT8B, FOXN3-AS2
